Organism: Homo sapiens
Source: Enrichr library LINCS L1000 Chem Pert
Set type: genes differentially expressed after treatment with a drug or compound
Resource: https://clue.io/

Up-regulated or higher (151):
FBXL12 ASCL1 CA14 CTF1 CYP2W1 DTX3 HEY1 EN1 IL22RA1 C2CD5 CASP5 CASP4 NPR2 BTF3P11 REX1BD ADCY2 BMP15 CHD8 CARMIL1 BUB1 PAX8 ARHGEF3 ASRGL1 DPYSL3 ENTREP3
APEH POLD4 AP1M2 GPR18 CEP76 ARID1A CEP135 SLC27A3 ARID4B HNF4G CDH3 CDK10 CFLAR CTRB2 SMC3 VWA7 CXCR3 ATP2B1 ATAD2 SMYD3 BOP1 KHDRBS3 GAPDH DLEC1 STXBP2
CASP1 FBL FOSL2 CLU DR1 HGF MPIG6B EPOR DYNC2LI1 STX1A CROCC GDI2 ESR1 MAP2K2 SNU13 MTMR2 ADAM22 BRD3OS GNG5 UNC93B1 C11orf71 E2F3 BCLAF1 ARHGAP35 GRID2
LAP3 NABP1 ECEL1 DCAF10 CLEC4A TAOK2 KIF5C JPT2 JUN COL1A1 ANP32A ARHGAP33 MAIP1 GRM5 MIA2 CCDC59 ANKMY1 APOE GRIK1 MNAT1 NSUN6 PRCP ERLIN1 SHTN1 GREM2
PRDX6 PUDP DEFB1 DIRAS3 ELK3 EZH2 CPED1 PKP3 SNCA AAMDC CRTC1 AMPD3 BAP1 UTP14A TRIM13 CDHR1 ADAM11 SUB1 ADRA2B UFM1 CCL25 CALM1 UBQLN2 ADH5 CYP3A43
CAPN10 C5 TACSTD2 COL8A2 ADRA2A TCERG1 CLCNKB ECD NCR3 CHRNG KCNK5 MTHFD2 RBPJ CELSR1 DBH TOR4A CLDN14 COQ8A TAF4 ANKRD10 NBR1 HSD17B11 GTSE1 ATP2B3 DNAH9
ANKRD12

Down-regulated or lower (53):
AGGF1, AHNAK, ALDOA, ALDOB, ANKRD2, ARPC3, ART3, ATP2C2, ATRX, ATXN7L1, CASP3, CCT5, CDH19, CDK4, CEBPZ, CHMP6, CHST3, CPNE6, CPOX, CRB1, CRK, CTSD, CYP11A1, CYP1A1, DUSP7,
EED, EHD1, ENOPH1, EVA1B, FKBP4, FLJ11292, GABRR2, HOXD10, HSPH1, IGHM, IMPG1, IPO7, KRIT1, LHCGR, MAP2K2, MDN1, PHGDH, PKLR, PNLIPRP1, POLB, PRKACA, PSMD10, RETREG2, RPL39L, SINHCAF,
SKIC2, YRDC, ZNF586

Gene set: CPC006 HCT116 6H-niclosamide-10.0
